Organism: Homo sapiens
Source: Harmonizome dataset Tahoe Therapeutics Tahoe 100M Perturbation Atlas
Set type: drug perturbation
Association: gene-drug perturbation associations by differential expression of gene following drug perturbation
Measurement: gene expression by RNA-seq

Increased expression (100):
- AKAP12 (A-kinase anchoring protein 12)
- PODXL (podocalyxin like)
- DCBLD2 (discoidin, CUB and LCCL domain containing 2)
- CD44 (CD44 molecule (IN blood group))
- LOXL2 (lysyl oxidase like 2)
- VEGFA (vascular endothelial growth factor A)
- ABCA1 (ATP binding cassette subfamily A member 1)
- THBS2 (thrombospondin 2)
- PLAT (plasminogen activator, tissue type)
- KLF7 (KLF transcription factor 7)
- ITGA3 (integrin subunit alpha 3)
- HLA-B (major histocompatibility complex, class I, B)
- TRIO (trio Rho guanine nucleotide exchange factor)
- BHLHE40 (basic helix-loop-helix family member e40)
- MT2A (metallothionein 2A)
- SEPTIN9 (septin 9)
- DST (dystonin)
- DCLK2 (doublecortin like kinase 2)
- AHNAK2 (AHNAK nucleoprotein 2)
- C1D (C1D nuclear receptor corepressor)
- ITGA2 (integrin subunit alpha 2)
- NHS (NHS actin remodeling regulator)
- ELL2 (elongation factor for RNA polymerase II 2)
- MYH9 (myosin heavy chain 9)
- UAP1 (UDP-N-acetylglucosamine pyrophosphorylase 1)
- MB21D2 (Mab-21 domain containing 2)
- COL5A1 (collagen type V alpha 1 chain)
- FLNB (filamin B)
- RUNX1 (RUNX family transcription factor 1)
- LOX (lysyl oxidase)
- ITGA5 (integrin subunit alpha 5)
- PLEC (plectin)
- EIF4H (eukaryotic translation initiation factor 4H)
- TUBB4B (tubulin beta 4B class IVb)
- CALM2 (calmodulin 2)
- MKI67 (marker of proliferation Ki-67)
- HIVEP3 (HIVEP zinc finger 3)
- PFKP (phosphofructokinase, platelet)
- SERPINB6 (serpin family B member 6)
- NAV1 (neuron navigator 1)
- RAI1 (retinoic acid induced 1)
- MAP1B (microtubule associated protein 1B)
- LRRFIP1 (LRR binding FLII interacting protein 1)
- RNF213 (ring finger protein 213)
- TPR (translocated promoter region, nuclear basket protein)
- RIPK1 (receptor interacting serine/threonine kinase 1)
- ZMIZ1 (zinc finger MIZ-type containing 1)
- P4HA1 (prolyl 4-hydroxylase subunit alpha 1)
- EEF1A1 (eukaryotic translation elongation factor 1 alpha 1)
- PRRC2C (proline rich coiled-coil 2C)
- SFTPA2 (surfactant protein A2)
- ITGB1 (integrin subunit beta 1)
- CST3 (cystatin C)
- SHB (SH2 domain containing adaptor protein B)
- NFE2L1 (NFE2 like bZIP transcription factor 1)
- PGK1 (phosphoglycerate kinase 1)
- SVIL (supervillin)
- MED15 (mediator complex subunit 15)
- SLC6A6 (solute carrier family 6 member 6)
- EGR1 (early growth response 1)
- B2M (beta-2-microglobulin)
- PSD3 (pleckstrin and Sec7 domain containing 3)
- ANKRD11 (ankyrin repeat domain 11)
- PPFIBP1 (PPFIB scaffold protein 1)
- LENG8 (leukocyte receptor cluster member 8)
- ANXA6 (annexin A6)
- L1CAM (L1 cell adhesion molecule)
- HNRNPH1 (heterogeneous nuclear ribonucleoprotein H1)
- SH3BP2 (SH3 domain binding protein 2)
- YWHAQ (tyrosine 3-monooxygenase/tryptophan 5-monooxygenase activation protein theta)
- ESYT2 (extended synaptotagmin 2)
- IGFN1 (immunoglobulin like and fibronectin type III domain containing 1)
- SERPINE1 (serpin family E member 1)
- DNMBP (dynamin binding protein)
- VEGFC (vascular endothelial growth factor C)
- IFIT2 (interferon induced protein with tetratricopeptide repeats 2)
- KLF6 (KLF transcription factor 6)
- AFDN (afadin, adherens junction formation factor)
- SPRED2 (sprouty related EVH1 domain containing 2)
- MYOF (myoferlin)
- MATR3 (matrin 3)
- TRAM2 (translocation associated membrane protein 2)
- IQSEC1 (IQ motif and Sec7 domain ArfGEF 1)
- PFKL (phosphofructokinase, liver type)
- RNF145 (ring finger protein 145)
- TUBB6 (tubulin beta 6 class V)
- IGF2 (insulin like growth factor 2)
- RASA3 (RAS p21 protein activator 3)
- NCOR2 (nuclear receptor corepressor 2)
- COL4A2 (collagen type IV alpha 2 chain)
- SF3B1 (splicing factor 3b subunit 1)
- GSE1 (Gse1 coiled-coil protein)
- RRBP1 (ribosome binding protein 1)
- CRIM1 (cysteine rich transmembrane BMP regulator 1)
- LAMA5 (laminin subunit alpha 5)
- SLC22A23 (solute carrier family 22 member 23)
- MSN (moesin)
- DAB2 (DAB adaptor protein 2)
- SFXN3 (sideroflexin 3)
- BCL2L1 (BCL2 like 1)

Decreased expression (100):
VIM, AHNAK, UBC, HSPA5, SPARC, GAPDH, TMSB10, COL3A1, ADAMTS6, POTEF, CANX, HSP90B1, ABI3BP, S100A6, SCD, CCND1, CDH13, COL5A2, PTMA, RPS27A, S100A10, MDM2, KCNMA1, RABGEF1, TPM4,
CTNNA1, P4HB, PKM, AUTS2, SQSTM1, VCL, HSP90AB1, SPDYA, COL1A2, SEMA5A, SOD2, PBX3, INTS6, FBN1, ZSWIM6, PDIA3, LIMS1, CD99, MCL1, SLC39A11, RHOA, ARID4B, KCNQ5, TAGLN2, CDK13,
ASCC3, SP100, NAP1L1, XKR6, RAB1A, MSI2, TTC3, LOC112694756, RPS24, TPT1, ZNF207, PHLDA1, PCBP2, TAOK1, RIGI, ACTG1, SERPINE2, SRPK2, ASPH, RPS6KA2, AEBP2, ACBD3, ZEB1, RHOBTB3, BRIP1,
ARIH1, ENO1, HLA-E, ARL6IP1, HERC4, COPB1, GFPT1, GDI2, CUX1, INSIG1, VDAC1, NUMB, FBXO11, TENM3, PALM2AKAP2, SLCO1B3-SLCO1B7, SORBS2, RBMS3, FBXL7, BIRC6, ZFAND3, ARPC5, TPM1, ADAM32, RPS8

Set: Adenosine_A-172
Adenosine perturbation in A-172 cell line (Tahoe Therapeutics)
